Organism: Homo sapiens
Source: Harmonizome dataset CM4AI KOLF21J CRISPRi Gene Perturbation Atlas
Set type: gene perturbation
Association: gene-gene perturbation associations by differential expression of gene A following perturbation of gene B
Measurement: gene expression by RNA-seq

Increased expression (230):
KLRF1, DNMT3L, KLHL34, GPR75, ZNF503, SERPINA11, MAGEA1, NDST4, PDYN, TBX15, OR2A1, LIPJ, MIP, OVOL3, DMBX1, SCRT2, LRIT3, RHOXF2, DTHD1, FOXD1, ACTL10, UMOD, SLC25A41, SH2D7, C3orf22,
PTGER1, TDRD6, OR1L6, RGPD4, DRGX, LGI1, WNT8B, TBATA, GIMAP4, C19orf67, GJB5, OR2J3, OLIG3, SIGLEC1, MS4A6E, NFAM1, RPE65, SSTR5, ASPA, SLC37A2, GJD3, CATSPERH, ALDOB, DDC, OR10H5,
ZAR1, UNC93A, PROP1, CD300LF, TPT1, LDB3, SELE, CCN5, SPMIP10, DPEP2NB, SPAAR, LY6L, STPG3, SEPTIN12, MAJIN, CFAP107, CBY2, TMIGD1, SPRR2F, APOBEC3H, TINAG, ZNF683, STARD6, SAMD11, SAMD15,
IL1R1, KRABD1, UTS2, TMEM179, HNF1A, DYNAP, ABCC11, IQCF3, GRAP, SPATA22, TBX10, TAF1L, ABCA9, ARL14EPL, PRDM6, GJD2, CLEC14A, ALOX5AP, S100Z, WFDC6, RPL3, OLFML1, CALHM1, APOC4, CLEC4D,
COX7B2, PRR23A, AQP7, KLHL6, WDFY4, KIF4B, PRSS57, SERPIND1, OR3A1, ERMN, TMEM132D, PLSCR5, EDN2, SEC14L3, CHI3L1, CYP2D6, NYX, TYR, GPR149, SERPINB5, CASQ1, CLEC18A, GOLGA8T, FOXS1, FLRT3,
RGS4, PRDM9, FBXO47, PROK1, SST, ORM2, KLK6, LY96, PRSS33, BCL2L15, HLA-DQB2, NUTM2A, ABRA, GH2, PRG2, ISLR2, NLRP7, PIK3R2, GALNT5, KCNH3, MSANTD1, TEX36, TEX38, DMRTC2, HTR4,
SPDEF, ABCA13, TMC2, ITIH2, EPX, ITIH6, PPM1F, TSG101, COX11, SYN3, ATP5MG, UQCRH, LDAF1, RPLP1, PARD6G, ZNF592, TXN2, METTL27, IFITM3, GRIPAP1, TM6SF2, EXOSC1, TRAPPC14, SHISAL2A, RPL21,
ZFPM2, RPL8, OSGIN2, SAXO1, CLTA, FSIP2, KDM4C, GRN, SRSF9, PCBD2, MUL1, CISD3, RPS19, PFN4, POGLUT1, PCGF1, TOX, FOXRED1, IGSF3, RPSA, CD63, PTPN4, RPL35A, RPL37, CTSC,
NFE2L3, LETM1, IFT20, CLUL1, HMGN2, BOLL, PXDC1, FDX1, CFAP61, PCDHB13, ADH1A, SMOX, CHGA, FKBP9, ISG20L2, C1QBP, NME2, WIPF1, COMMD8, CBY1, CREB3L2, CKMT2, MAP3K10, RPL18A, PTGIS,
HGF, CDH7, DUSP15, VDAC2, NCLN

Decreased expression (117):
BEAN1, TIPE3, METTL15, TPRA1, KLRB1, PSENEN, LOC122455342, GUCY2D, TDRD1, LOC124904542, KIAA2012, CCDC38, OR2T8, ASCL2, SPDYE2B, SCGB1A1, USP26, DNM3, SPDYE6, ERFE, SPACA9, CCDC9B, TRPA1, MLANA, MYOT,
C1QTNF7, TACSTD2, IRF4, C1orf87, PTPRQ, CPO, CLDN34, FAM209A, SCARF1, CAMK2A, CRHR2, FNDC1, RASA4, TTC9, BTBD1, C9orf40, RAP1B, OPLAH, YWHAG, ZNF879, MYOZ1, ATG9B, CATSPERQ, ECD, CD109,
CYP1B1, JMJD6, TIGD7, ACTR8, LGALS3BP, SDHA, MTPN, EPHX4, HAP1, C1orf210, RFXAP, THADA, CHUK, ALS2CL, SHPRH, TTF2, CDC5L, TUBGCP3, PPP1R8, H3C11, PPIA, SPATS2, OSER1, PDGFD, BIVM,
SPATA16, DISP2, STKLD1, SLC16A6, HHIPL1, MARCHF9, NCAPG2, ADGRV1, TMEM18, SLC39A14, CDC50B, NMRK2, KDM3B, NEFH, TPD52L2, CENPN, ABHD16A, TEK, NFKBIL1, RND1, PIP4K2B, FNIP2, XAB2, ZNF30, MKRN2OS,
GRM8, ENKD1, BBIP1, RASA2, CENPL, NTN4, KLHL11, H2BC5, DMRTA1, KCNQ1, PLCL2, ENOX2, ZZZ3, ADCY7, C17orf67, SFXN1, TMEM144

Gene list: CCDC85B
coiled-coil domain containing 85B. Hepatitis delta virus (HDV) is a pathogenic human virus whose RNA genome and replication cycle resemble those of plant viroids. Delta-interacting protein A (DIPA), a cellular gene product, has been found to have homology to hepatitis delta virus antigen (HDAg). DIPA interacts with the viral antigen, HDAg, and can affect HDV replication in vitro. [provided by RefSeq, Jul 2008] (NCBI Entrez Gene Database, 11007)
